Organism: Homo sapiens
Source: BioGRID ORCS
Library: Human CRISPR Library v.1.1 (CRISPRn, knockout, Cas9)
Format: Pool, negative selection
Genes scored: 17995
Analysis: BAGEL
Hit criterion: Score.1 (Bayes Factor) > 0.0
Study: Behan FM (2019), PMID 30971826

Hits (1481):
ISCU, PCNA, ATR, GPN1, LRR1, CDC27, UFD1, POLR3B, AURKB, PHB2, PSMA5, SNU13, EIF1AX, MED31, PSMA2, SF1, SRSF1, POLR2D, ABCE1, DARS1, PPWD1, WDR33, SNRPG, SNRPE, SNRPA1,
SF3B3, SF3B6, RPS4X, RPS29, RPS28, RPS19, RPS18, RPS14, RPL5, RPL37A, RPL34, RPL32, RPL31, RPL17, RPL15, RGPD6, RAN, PSMB3, PSMA6, PRPF38A, PRELID1, PPIAL4G, POLR2K, POLR2B, ORC6,
NUTF2, NSF, NPIPA5, NEDD8, MAD2L1, LSM3, KIF23, KIF11, IGBP1, H2BC3, GTPBP4, FAM86B1, EEF1A1, DDX56, CSE1L, CENPK, BRF2, BCL2L2-PABPN1, BANF1, ALG1L1P, ALG11, NARS1, RPS23, BUB3, POLR2F,
TOP2A, RPA1, POLD1, RPL7, MZT1, POLR1F, SRP19, GINS1, RRM1, CRNKL1, RPL6, GINS4, RPS12, SNRPD1, RPL27A, MDN1, GPN2, SF3B5, RPL3, CCNK, SRP54, POLR3A, ERCC3, RPS7, RPS21,
VCP, PAFAH1B1, GTF2E2, EFTUD2, CTDP1, DYNC1I2, XAB2, SRSF7, PSMD12, NCBP2, CCNH, SBDS, ATP6V1C1, DAD1, ANAPC4, RPA2, KIN, CDC123, ERH, CDK1, LSM7, POLR2A, PPIL2, IMP4, RANGAP1,
INTS9, LSM2, DTYMK, NSA2, ATP2A2, SS18L2, RPS20, SMC6, PHB1, RPS16, SNRPF, PSMA4, NSMCE2, NUDT21, SEC61G, PRIM1, RPL38, HAUS6, RPL10A, DONSON, INTS11, PRC1, RPL8, RPS8, EEF2,
RPS15A, MED20, HMGCS1, LARS1, CDC16, RRN3, AARS1, SNRPB2, MAK16, MED6, YARS1, VARS1, UBL5, NCAPD2, PREB, NAA50, DHDDS, EFL1, SUPT6H, PSMC3, SUPT5H, PMF1, UBE2I, EIF4E, SNRPD3,
PUF60, TONSL, RBX1, CPSF3, UBR4, UBA52, RGPD2, KAT8, INTS2, BMS1, PSMC6, ATP6V1A, MED11, GTF2E1, RAD51, SPC25, RPA3, MCM7, RPL11, TICRR, ANAPC10, RIOK2, HSPA9, CDK9, CKAP5,
ATP6V1B2, EIF2B4, RPL36, NCBP1, RTF2, SRSF3, POLR2G, MCM3AP, THOC2, RPL26, IMP3, DNM2, POLR2H, COPB1, RPL12, PGAM4, RPSA, PLK1, CDC5L, PMF1-BGLAP, PGD, NUS1, CCT8, CDC45, CPSF2,
EIF3I, NAPG, SMU1, SART3, PSMA7, PRPF31, SDE2, XRCC6, TRAPPC8, NEDD1, RPF2, RPL30, CDC7, KARS1, CDT1, CCT4, NUP133, VPS25, SFPQ, CDC23, TRMT112, RPL18A, U2AF1, RUVBL2, NUP93,
H2BC15, RPL13A, SCFD1, PDCD7, CDC37, PSMB5, SLU7, ESPL1, NGDN, EIF3A, TTC27, NOP58, GTF2B, SMC5, WDR75, ELOC, RACK1, MIS12, RBMX, NIFK, TYMS, SETD1A, CHEK1, MAT2A, RPS5,
RPS11, NSL1, KANSL2, CENPM, PRPF19, RSL1D1, SIN3A, ALDOA, EIF4A3, WDHD1, FCF1, NAA38, PLGLB2, TSG101, CTR9, DCTN3, CIAO3, COPS2, CDK7, HEATR1, TUBA1B, CENPW, SMC3, HNRNPK, MCM5,
RACGAP1, DHX37, RNGTT, YJU2, NOP16, NUF2, RBBP4, CHMP2A, PKMYT1, DHFR, TANGO6, NUBP1, TOP1, EPRS1, SARS1, MEPCE, PPAN, GSPT1, SEC13, GRB2, GARS1, RPL13, CFAP298, STX18, MED30,
DTL, NUP155, SRSF2, COPS6, PFN1, SNAPC3, MED4, GINS2, RFC5, ACTR2, PWP2, HNRNPL, GPKOW, PSMB2, MCM6, ARCN1, COPE, VPS28, RPL23, SUPT16H, GAPDH, WDR43, PRAMEF6, DEFB4A, PRAMEF5,
TCP1, PPIA, KNL1, RPL21, NOP2, DHX16, PFDN6, ALYREF, RHEB, FBXO5, YRDC, DBR1, TSR2, CDC20, DDOST, CNOT3, NRDE2, DYNLRB1, RPAP1, POLR2E, SSU72, CHMP6, RPL19, WDR70, UPF2,
SNUPN, SNRNP200, POLR3F, ISY1, EIF3D, PTPN23, NSMCE4A, POLR3K, RPS15, TUT1, EIF2B5, EIF1, KCMF1, MYC, LSM5, SRCAP, DUT, TNPO3, HAUS1, BIRC5, RPL14, USP17L5, POLR2C, SF3B1, SNF8,
BYSL, SKIC8, PPIL4, CWC22, COPZ1, H3C13, CHAF1B, RFC4, SDAD1, NCAPG, CCT2, CARS1, PRPF4, RFC2, TXNL4A, RPS9, PSMD13, ETF1, USP39, PABPN1, RPLP1, SPC24, NUP88, EDF1, NSMCE1,
GTF3C2, NUP98, ELL, RBBP6, UXT, ABCB7, NCAPG2, HINFP, SPDL1, DDX54, PLRG1, FARSB, DHX8, BUB1, TUBGCP2, PRELID3B, EIF3B, COPB2, KIF18A, SF3B4, PSMB4, CDC73, RRM2, SACM1L, DCTN6,
RCL1, USP37, PDCD11, LONP1, RPS27A, PES1, TRNT1, MCM2, CRCP, HAUS5, PSMA1, UPF1, TRAPPC3, SF3A2, H3C8, NCAPH2, ARMC7, THOC5, BRIX1, NAPA, NRF1, EIF2B2, ORC4, PWP1, SNRPD2,
PRMT5, RPS13, EIF2S1, MTBP, TAF10, U2AF2, CLNS1A, POLR2M, HNRNPH1, CCNA2, ATP6V1E1, RPL4, RAD21, CENPC, POP5, DDX21, PPP1CA, SF3A3, SNRNP27, BRF1, RBM25, DIMT1, ANAPC5, LAS1L, QARS1,
MED21, RPS3, HAUS4, POLR2L, ECD, TSLIG1, RRP9, EIF2B3, FAU, ANKLE2, PSMD2, LSM4, H2BC9, ATP5F1A, WNK1, H2BC4, NUP43, SYMPK, TBL3, SAP30BP, RBM14, GEMIN5, DDX47, HAUS7, BET1,
PSMD11, KPNB1, THOC3, ERCC6-PGBD3, GNL3, ALG2, POLE2, WDR12, SNRPB, DHX15, GNL2, RPL7A, KRTAP9-4, UTP15, UBTF, GPX4, SOD1, VIRMA, HAUS3, INTS7, NUP85, POLD3, PSMB7, CLTC, RMP64,
SRP68, AKIRIN2, PPP1CB, RPL35, UBE2M, ACTL6A, FCGR1BP, ATP6V0C, RPL7L1, NPLOC4, GMPPB, SNRNP70, PFDN2, NOL10, SEC61A1, MPHOSPH10, NUP205, CENPN, ATP6V1G1, GGPS1, COPA, FARSA, POTEJ, LCE2A, CAPZB,
PCBP2, TARS1, UBE2D3, PAK1IP1, UBA3, POTEM, NAA15, ATP6V1H, INTS4, DDX49, ERCC2, INTS3, PSMG4, CENPA, TIPARP, RPL36A, ORC1, SNRNP25, LCE1E, ANAPC1, PPP1R8, DSN1, UTP25, RPS24, SNW1,
PPP1R12A, SMC4, ARL2, POLR2I, POLR3C, EIF2S3, GTF2F1, H3C14, OGT, SGO1, NOL11, GTF2H2C, AQR, PAF1, EXOSC6, TXNRD1, NOC2L, AAMP, HMGA1, MED28, CCT3, ACTR6, ENY2, HNRNPC, RAD1,
MED29, TOPBP1, TIMELESS, PPP1R2, YBX1, SNRNP48, COPS8, POP7, POLR1B, XPO1, TRIAP1, RPP14, SF3B2, SYF2, PNN, SEM1, CMTR1, NVL, PRPF8, FNTA, POMP, AFG3L2, ALG14, RABGGTB, ELAC2,
NBAS, RIOK1, RPS2, UBE2S, POLR3E, EXOSC9, CCDC179, RSL24D1, RRS1, PKM, CCDC51, VNN2, EIF3F, EIF2S2, EXOSC2, SMC2, DDX10, GEMIN8, ISG20L2, PAM16, CHCHD4, ZNG1A, NACA, PNO1, DHFR2,
MMS22L, HMGCR, RPP38, TBC1D3F, TUBA1C, SNAPC1, SRP9, SSRP1, EGFR, RPL18, SMG5, USP5, MAGOH, ACTR1A, PPP1R7, DMAP1, UTP6, DCTN5, GTF2A2, TPT1, PNMA6A, RPS6, MYBBP1A, NOL9, COPS5,
NRBP1, MTPAP, SNAPC2, BNIP1, RPLP0, NSMCE3, WDR77, EIF3C, TAF1, RAC1, HTATSF1, DNAAF10, CCT6A, EIF4A1, DDX24, RPL27, CEBPZ, ZBTB35, NCAPH, KRTAP5-10, PTPN11, MFAP1, XRCC5, ZNF407, MED14,
ATRIP, USPL1, LUC7L3, EEF1B2, COX17, NOP56, WBP11, CMPK1, WTAP, SRRT, RPLP2, PPP4C, RFC3, TRMT5, URI1, ATXN10, HAUS8, TAF6, GTF2H2, AHCTF1, DHX38, CHAF1A, FAM32A, COX7B, PSMD14,
BUD23, SPCS3, NAT10, RPL37, PCID2, SRBD1, GEMIN4, SNRNP35, ALG13, RNMT, WDR3, RUVBL1, RBBP5, FIP1L1, PRPF40A, SPOUT1, TMA16, GABPA, BUD31, CDK11A, LTV1, LSM11, USP18, THOC1, PRPF6,
HSPA8, PRMT1, TXNL4B, PSMG3, POP1, MED9, SNAPC5, TARDBP, TTK, MARS1, LSG1, PPA1, PPIL1, MIX23, PSMD3, TBCA, RRP7A, PMPCA, LLPH, RPN1, LSM6, FSAF1, ATP6V1F, UTP20, RPN2,
CUL3, BTBD7, NPAT, ESS2, DDX20, ALG1, CLP1, RRP12, BCCIP, MCM10, EXOSC7, PHAX, INO80, CIAPIN1, PSMA3, OSGEP, CLSPN, TRAPPC11, ADSS2, TUBGCP4, DNMT1, ZPR1, ARPP19, POLR1C, ARIH1,
TP53RK, MOB4, MED12, DDX18, GEMIN6, GTF2H1, RPP30, CDC42, 729574, RBMXL1, RBM42, CDC26, ISY1-RAB43, ATP6V0D1, PRPF38B, RPP40, MED7, XRN2, ELOB, RPL35A, DDB1, GUK1, SRRM1, NUP214, TIMM13,
COPS4, GTF2A1, RMP24, EFR3A, ARF4, RPS10, RPL22, FBXW11, MRPL35, YKT6, CHMP7, RHOQ, OPA1, EIF3G, KCNJ9, DDX52, U2SURP, DDX59, GEMIN7, CAB39, H2AC15, SNAPC4, UTP11, ATP5PB, ILF3,
DDX23, NIP7, GPN3, MED27, CHMP3, SLC39A7, BUB1B, DDX5, PHF5A, TUBG1, RBM48, NUP107, CRKL, HCFC1, TBCB, SMC1A, KRR1, RRP15, MED10, USP36, NOL7, COPG1, SKA1, TXN, SRP72,
POLR3G, MCM3, SPRTN, NKAP, THAP5, KRTAP5-6, POP4, MED26, LIN52, ZNF320, PCBP1, INTS8, TRAPPC2, SMG6, TOP3A, DNAJC17, TMEM183A, MED22, POLA1, SLBP, HEPN1, TRIM37, MMGT1, EXOSC4, ZNF335,
MCRS1, RPL28, POLA2, UBB, TFIP11, SKAP2, MASTL, H2BC13, TPX2, WDR82, DHX36, TRAPPC5, ELP2, CNOT1, NUP160, NOP10, TERF1, UQCRH, NHP2, GTF2F2, RPF1, NAA10, IK, PARL, ICE1,
INTS12, CCDC174, PDRG1, IFITM3, POLE, UBAP1, NOC4L, PTP4A1, CSTF3, EIF1AD, RINT1, NOP14, RCC1, DEFB103A, PTGES3L-AARSD1, ERGIC2, TSEN34, RAE1, SKA2, HUS1, GTF3C1, SF3A1, WDR18, SPCS2, VPS4A,
PSG2, PSMD7, H2AC14, NOL6, ANKMY2, RRP1, RPL39L, SRP14, CENPH, UBE2N, BORA, NOTCH2NLA, RAD17, NMD3, PRP4K, RARS1, PNPT1, DDX46, ARGLU1, CCT5, LYRM4, POLD2, UBA1, DKC1, RPUSD4,
CENPI, TRRAP, NUP153, INTS13, ANAPC2, TUBGCP3, DR1, DSCR4, AZI2, GOLT1B, H2BC7, RBM10, KRTAP5-1, WDR36, HJURP, ASCC3, CCT7, ACTG1, SRPRA, EGR2, URB2, UTP14A, ERVW-1, MAX, COXFA4,
RNF113A, RFT1, PSMD6, MT1E, ATP5MG, INTS10, GNL3L, BTAF1, ZCCHC9, CSNK2B, RFK, DDX3X, H2BC18, SDHC, EIF5, SBNO1, ZNF207, AATF, MTREX, LEO1, SAE1, ZC3H18, SUCLA2, SLC35B1, CTCF,
GGTLC2, NOM1, PRKAG1, DYNC1H1, BRD4, LCE2C, MRPL45, LYRM7, LAMTOR3, PABPC1, CAPRIN1, ICE2, RRP36, TUBGCP6, LCE1A, TPR, EXOSC3, AKR1B15, RBM19, TRAPPC1, ACSL5, EIF3CL, UQCRQ, PNISR, NDC80,
MRPL43, SRSF10, AMD1, EIF5A, TIMM17A, LCA5L, DDX27, SSB, FRG2C, CHERP, PYROXD1, RAMAC, ZWINT, VCY, RFPL4A, UBA2, NUP62, ANAPC13, BANP, EIF3E, CPSF1, PRB1, ATP6V1D, INTS15, ZNHIT2,
AK6, CACTIN, BCL2L1, ILF2, BCAS2, CHD4, LIN9, IFNL2, GMPS, ARL4A, TMEM258, VMP1, H2AC18, PAPOLA, CENPL, SLC25A33, TSEN2, RPS19BP1, INCENP, RNF103-CHMP3, ZNF705G, HNRNPA2B1, PELO, GEMIN2, ADAM32,
KCTD6, GPR160, AIFM1, LTO1, PSMD1, ATRX, CDC6, MTRF1, RBMX2, LCE1F, POLR1A, ASH2L, EWSR1, NUP54, SART1, NSRP1, GTF3C3, ATG3, EXOSC8, RNPS1, TAF1A, NAA20, LSM14A, ATP1A1, RFC1,
USP10, WDR73, MAU2, ATP6AP2, FOSL1, GINS3, CMC2, SLC25A3, PRPF18, RBM39, ACTB, BAK1, DEFB103B, SMNDC1, FDX2, PRAC1, TOMM40, NUP35, TFDP1, PELP1, CENPE, RPAP3, GGTLC1, ORC5, TIPIN,
ZMAT2, DNAJB6, CCDC144A, SNX13, CCNC, SIGLEC11, LTF, RAB41, MCPH1, PRKRA, SLC25A38, BDP1, ZBED11, FCGR1A, MATR3, HSPE1, NUP58, DEXI, TEX10, KCTD9, MTERF3, ZBTB17, DUXA, RGS13, H2AC16,
SCGB1C1, H2BC5, CCDC12, ZNG1C, TIMM44, HYPK, EIF1AY, KRT8, SAP18, H3C15, WDR5, OTOP1, SSX4, M1AP, TBCC, RNF20, PTTG1, CKS2, PSMC2, CDCA5, KRTAP4-11, HAUS2, KIF20A, PGAM1, MKLN1,
NCAPD3, WEE1, GBF1, WDR46, RUMY4, DDX41, TRPM7, YWHAE, ADSL, RPE, ASIC1, PSMD8, H2BC11, CIAO1, CDK6, EIF3L, AURKA, DAP3, PPP2R2A, CFDP1, NFYA, VPS18, ATP6AP1, MRTO4, MNAT1,
ESF1, BACC1, CD3D, NUDC, NOPCHAP1, TMEM230, POTEG, NAA25, EEF1G, NFYB, RPL24, UFC1, DDX51, NOP53, PA2G4, H3-4, BOLA3, UBE2L3, PLGLB1, GOSR2, PGBD3, ZNF729, H2BC6, MRPS5, METAP1,
BTF3L4, NXF2, KRTAP4-7, INS, RALBP1, MCM4, MYO7A, PSMD4, RABL2A, ADH5, WFDC11, DNAJA3, ANAPC11, PKN2, NOB1, ALDH9A1, HUWE1, CCDC86, RBM28, SPANXN3, BAZ1A, SUPT4H1, AP1S2, NUP50, LRRC28,
SLC25A5, RABGGTA, DHX33, MREG, WARS1, RBM4B, BRAT1, RASA4, ALG10B, NFYC, SHQ1, THG1L, NOP9, GPS1, ZNF830, ISCA1, TADA2A, VTI1B, NLE1, ADAR, TBCD, MPHOSPH8, OSTC, MRPL36, SMURF2,
NUFIP1, EXOSC5, EIF4G1, TLK2, RTF1, KRTAP21-1, IFI44, NELFA, TOMM22, USP8, VDAC1, NOC3L, PLAC1, TSR1, EIF6, PRR23D1, TAMM41, PERP, MT1F, MED17, MTAP, THAP1, TVP23C-CDRT4, SMARCA5, SIGLEC8,
HSP90AA1, RAB1A, SMG7, ALDOC, POLRMT, KRTAP12-4, C19orf53, SENP6, EIF5B, METTL16, ARSK, SNRPC, SUMO1, TIMM9, DCTN2, UBE2C, ALG6, MRPL11, MORF4L2, MRPS31, REPS1, MYL12A, A1CF, HSF2, PLK4,
TRMT10C, RBM8A, NDUFB9, KBTBD3, PLA2G12A, FAIM, NDUFB3, RPP21, EIF4G2, AFG1L, FAM204A, INTS1, WDR1, ATP5F1D, OIP5, LIN28A, KANSL3, CLASRP, VRK1, CINP, GTF3C4, SON, CHCHD3, SHLD2, H2AC17,
KLRC2, BPNT2, VCX2, H2AB1, DYNLL1, YJU2B, VBP1, MRPL57, WDR7, C2orf76, STAMBP, BRI3, ARHGEF7, C12orf75, RPL10, POTEE, MSL1, TNPO1, LUC7L2, MITD1, PSMC4, MED18, ILK, NELFCD, MRPL51,
TGS1, APLP2, ELP3, COX6B1, GYPB, PCF11, MSTO1, CUL1, GNGT1, ARPC3, SMG1, H4C8, CXADR, ODF1, GAB4, SRSF6, ZNFX1, ORC3, EBNA1BP2, PMPCB, IGLON5, EXOC1, ORC2, STARD7, MED8,
BNIP3, PGK1, NT5C3A, PLA2G10, ERI1, RNPC3, MRPL37, MARK2, C9orf85, MLX, NAE1, TSEN54, YTHDC1, GRPEL1, GABARAP, SRFBP1, ACLY, TEAD1, PRPF39, INTS14, CTNNBL1, WAC, FTH1, TTC1, NACA2,
MYO15A, ARL5A, MRPS10, CMC1, DNAJA1, EXOC3

Screen: Cell-essential genes in BB30-HNC
Genes with a Scaled Bayesian Factor (BF) greater than 0 were identified as fitness genes (hits) for this cell line in this CRISPR screen. The modified BAGEL analysis computed gene-level BFs by the sgRNAs by averaging them instead of summing them. A 5% FDR threshold was used.
Cells: BB30-HNC (Head and Neck Squamous Cell Carcinoma Cell Line)
Setup: Timecourse, 14 Days
Phenotype: cell proliferation
